Organism: Homo sapiens
Source: Enrichr library HDSigDB Human 2021
Set type: gene signatures collected for Huntington's disease research
Resource: https://www.hdinhd.org/

Genes (77):
- AARS1 (alanyl-tRNA synthetase 1)
- ADD1 (adducin 1)
- AFG3L2 (AFG3 like matrix AAA peptidase subunit 2)
- AK5 (adenylate kinase 5)
- ANXA6 (annexin A6)
- AP1B1 (adaptor related protein complex 1 subunit beta 1)
- AP2A2 (adaptor related protein complex 2 subunit alpha 2)
- APBA2 (amyloid beta precursor protein binding family A member 2)
- APP (amyloid beta precursor protein)
- ARHGAP1 (Rho GTPase activating protein 1)
- ARHGAP44 (Rho GTPase activating protein 44)
- ATP1A3 (ATPase Na+/K+ transporting subunit alpha 3)
- ATP6V0A1 (ATPase H+ transporting V0 subunit a1)
- BCL7A (BAF chromatin remodeling complex subunit BCL7A)
- BOC (BOC cell adhesion associated, oncogene regulated)
- BTBD9 (BTB domain containing 9)
- CADM3 (cell adhesion molecule 3)
- CAMK2G (calcium/calmodulin dependent protein kinase II gamma)
- CCDC136 (coiled-coil domain containing 136)
- CHRNA4 (cholinergic receptor nicotinic alpha 4 subunit)
- CLIP3 (CAP-Gly domain containing linker protein 3)
- CLSTN1 (calsyntenin 1)
- DGCR2 (DiGeorge syndrome critical region gene 2)
- DHCR24 (24-dehydrocholesterol reductase)
- DKKL1 (dickkopf like acrosomal protein 1)
- DNM1 (dynamin 1)
- DUSP8 (dual specificity phosphatase 8)
- ENDOU (endonuclease, poly(U) specific)
- EZH1 (enhancer of zeste 1 polycomb repressive complex 2 subunit)
- FAIM2 (Fas apoptotic inhibitory molecule 2)
- FAM131B (family with sequence similarity 131 member B)
- FAM219A (family with sequence similarity 219 member A)
- FHOD3 (formin homology 2 domain containing 3)
- FTO (FTO alpha-ketoglutarate dependent dioxygenase)
- GABBR2 (gamma-aminobutyric acid type B receptor subunit 2)
- GALNT17 (polypeptide N-acetylgalactosaminyltransferase 17)
- GPRIN1 (G protein regulated inducer of neurite outgrowth 1)
- HID1 (HID1 domain containing)
- IFT122 (intraflagellar transport 122)
- INTS5 (integrator complex subunit 5)
- KAT14 (lysine acetyltransferase 14)
- KIAA0319L (KIAA0319 like)
- KIAA1217 (KIAA1217)
- LAMC2 (laminin subunit gamma 2)
- LRRC4 (leucine rich repeat containing 4)
- LRRC47 (leucine rich repeat containing 47)
- LRRTM1 (leucine rich repeat transmembrane neuronal 1)
- MFN2 (mitofusin 2)
- MGAT3 (beta-1,4-mannosyl-glycoprotein 4-beta-N-acetylglucosaminyltransferase)
- NELL2 (neural EGFL like 2)
- NPNT (nephronectin)
- NTM (neurotrimin)
- NUDCD3 (NudC domain containing 3)
- OSBPL10 (oxysterol binding protein like 10)
- PACS1 (phosphofurin acidic cluster sorting protein 1)
- RASGRF1 (Ras protein specific guanine nucleotide releasing factor 1)
- RDH11 (retinol dehydrogenase 11)
- RNFT2 (ring finger protein, transmembrane 2)
- SATB1 (SATB homeobox 1)
- SLC25A22 (solute carrier family 25 member 22)
- SLC7A8 (solute carrier family 7 member 8)
- SPATS2 (spermatogenesis associated serine rich 2)
- STXBP1 (syntaxin binding protein 1)
- SUSD4 (sushi domain containing 4)
- SYNGR1 (synaptogyrin 1)
- SYT17 (synaptotagmin 17)
- TBC1D24 (TBC1 domain family member 24)
- TCF25 (TCF25 ribosome quality control complex subunit)
- TENM2 (teneurin transmembrane protein 2)
- TM9SF4 (transmembrane 9 superfamily member 4)
- TMPPE (transmembrane protein with metallophosphoesterase domain)
- TRPC4AP (transient receptor potential cation channel subfamily C member 4 associated protein)
- TTC7B (tetratricopeptide repeat domain 7B)
- UBA1 (ubiquitin like modifier activating enzyme 1)
- XPNPEP1 (X-prolyl aminopeptidase 1)
- YWHAG (tyrosine 3-monooxygenase/tryptophan 5-monooxygenase activation protein gamma)
- ZDHHC22 (zDHHC palmitoyltransferase 22)

Set: Cortex RNA M46 Module (Brown4) PMID26900923
Study: PMID:26900923
